# carmustine-6888

Organism: Homo sapiens
Source: Harmonizome dataset CMAP Signatures of Differentially Expressed Genes for Small Molecules
Set type: small molecule perturbation
Association: gene-small molecule associations by differential expression of gene following small molecule perturbation
Measurement: gene expression by microarray

Increased expression (100):
- ACP3 (acid phosphatase 3)
- AKR1C1 (aldo-keto reductase family 1 member C1)
- AKR1C2 (aldo-keto reductase family 1 member C2)
- AKR1C3 (aldo-keto reductase family 1 member C3)
- ALDH3B1 (aldehyde dehydrogenase 3 family member B1)
- ANKFY1 (ankyrin repeat and FYVE domain containing 1)
- AP2A2 (adaptor related protein complex 2 subunit alpha 2)
- APOC1 (apolipoprotein C1)
- ARHGAP35 (Rho GTPase activating protein 35)
- ATG2A (autophagy related 2A)
- BTF3P11 (basic transcription factor 3 pseudogene 11)
- CACNA1H (calcium voltage-gated channel subunit alpha1 H)
- CBX8 (chromobox 8)
- CD58 (CD58 molecule)
- CD8A (CD8 subunit alpha)
- CGREF1 (cell growth regulator with EF-hand domain 1)
- COPA (coat protein complex I subunit alpha)
- CWC25 (CWC25 spliceosome associated protein)
- DAGLA (diacylglycerol lipase alpha)
- DEF6 (DEF6 guanine nucleotide exchange factor)
- DMXL2 (Dmx like 2)
- DNAJB4 (DnaJ heat shock protein family (Hsp40) member B4)
- EPOR (erythropoietin receptor)
- ESR1 (estrogen receptor 1)
- F2RL1 (F2R like trypsin receptor 1)
- GAMT (guanidinoacetate N-methyltransferase)
- GAS2 (growth arrest specific 2)
- GCLM (glutamate-cysteine ligase modifier subunit)
- GLS2 (glutaminase 2)
- GLYR1 (glyoxylate reductase 1 homolog)
- GP1BA (glycoprotein Ib platelet subunit alpha)
- H2AC14 (H2A clustered histone 14)
- HABP4 (hyaluronan binding protein 4)
- HFE (homeostatic iron regulator)
- HIGD2A (HIG1 hypoxia inducible domain family member 2A)
- HMOX1 (heme oxygenase 1)
- HS3ST3A1 (heparan sulfate-glucosamine 3-sulfotransferase 3A1)
- IRS2 (insulin receptor substrate 2)
- JADE2 (jade family PHD finger 2)
- KAZALD1 (Kazal type serine peptidase inhibitor domain 1)
- KLF6 (KLF transcription factor 6)
- KLHL28 (kelch like family member 28)
- LANCL1 (LanC like glutathione S-transferase 1)
- LMF1 (lipase maturation factor 1)
- LRCH4 (leucine rich repeats and calponin homology domain containing 4)
- LRRC41 (leucine rich repeat containing 41)
- LSM4 (LSM4 homolog, U6 small nuclear RNA and mRNA degradation associated)
- LSS (lanosterol synthase)
- MARK4 (microtubule affinity regulating kinase 4)
- MBTPS2 (membrane bound transcription factor peptidase, site 2)
- MDM2 (MDM2 proto-oncogene)
- MIR9-1HG (MIR9-1 host gene)
- MPPE1 (metallophosphoesterase 1)
- MUC3B (mucin 3B, cell surface associated)
- NAAA (N-acylethanolamine acid amidase)
- PADI1 (peptidyl arginine deiminase 1)
- PATZ1 (POZ/BTB and AT hook containing zinc finger 1)
- PHC3 (polyhomeotic homolog 3)
- PHF14 (PHD finger protein 14)
- PICK1 (protein interacting with PRKCA 1)
- PKD1 (polycystin 1, transient receptor potential channel interacting)
- PLAUR (plasminogen activator, urokinase receptor)
- PPM1F (protein phosphatase, Mg2+/Mn2+ dependent 1F)
- PPT2 (palmitoyl-protein thioesterase 2)
- PRIM2 (DNA primase subunit 2)
- PRLR (prolactin receptor)
- PTBP3 (polypyrimidine tract binding protein 3)
- RAB35 (RAB35, member RAS oncogene family)
- RARG (retinoic acid receptor gamma)
- RGS12 (regulator of G protein signaling 12)
- RNF19B (ring finger protein 19B)
- RUFY3 (RUN and FYVE domain containing 3)
- SH3BP2 (SH3 domain binding protein 2)
- SIGLEC15 (sialic acid binding Ig like lectin 15)
- SIK2 (salt inducible kinase 2)
- SLC16A4 (solute carrier family 16 member 4)
- SLC25A16 (solute carrier family 25 member 16)
- SLC25A37 (solute carrier family 25 member 37)
- SLC2A11 (solute carrier family 2 member 11)
- SLC48A1 (solute carrier family 48 member 1)
- SLC7A11 (solute carrier family 7 member 11)
- SLC9D1 (solute carrier family 9 member D1)
- SOS2 (SOS Ras/Rho guanine nucleotide exchange factor 2)
- STK24 (serine/threonine kinase 24)
- SUGP1 (SURP and G-patch domain containing 1)
- SUZ12P1 (SUZ12 pseudogene 1)
- TCP11L1 (t-complex 11 like 1)
- TMPRSS2 (transmembrane serine protease 2)
- TOX4 (TOX high mobility group box family member 4)
- TRIM16 (tripartite motif containing 16)
- TRIM29 (tripartite motif containing 29)
- TRIM3 (tripartite motif containing 3)
- TXNRD1 (thioredoxin reductase 1)
- USP48 (ubiquitin specific peptidase 48)
- VARS1 (valyl-tRNA synthetase 1)
- YY1 (YY1 transcription factor)
- ZFP30 (ZFP30 zinc finger protein)
- ZFPL1 (zinc finger protein like 1)
- ZNF79 (zinc finger protein 79)
- ZNF862 (zinc finger protein 862)

Decreased expression (97):
LYL1, INPP5J, PIN1, MAGI1, CCDC7, PLA2G10, KLHL25, SCUBE2, IFT140, BCL11B, LYRM9, DIXDC1, EVPL, GRB7, FAM30A, ZNHIT2, IFT81, H2BC4, NFKBIL1, GCNT1, ABCC6, RGS19, PDZRN3, A2M, CHST7,
ZNF324, SLC12A5, HERC6, PACS1, NFKBIB, OLFML2A, R3HCC1L, H2AC13, CRY2, POMT2, FADS2, VAX2, RIN2, SLC26A2, PARP12, NUDT13, NT5DC3, STK25, H4C4, TRPM4, GALNT12, IRF6, RPL13P5, RPH3AL, SOBP,
PMCH, CORO1A, CLEC4E, NPY1R, GUSBP3, PADI3, KIF16B, CXXC4, APOD, AUTS2, SCGB2A2, MRM1, BGLAP, ZNF696, SULT4A1, PARP16, XK, RSPH14, PHF21A, PHC1, SREBF1, RPRM, LOC100287590, ARID3B, POLR3D,
SALL2, ALG12, FAM169A, RFTN1, CLMN, LHX6, SECTM1, CYP26A1, CAMKMT, PLEKHG6, TAB1, AMPD2, TDRD1, TAP1, ACAD10, SRPX, CCDC88C, C8orf44, MYL5, PRICKLE3, MAB21L4, SH2D4A
